Set: Gm604 Developmental Amyotrophic Lateral GSE114510 1
Species: Homo sapiens
Database: Enrichr library RNAseq Automatic GEO Signatures Human
Study: GSE114510
Set type: genes differentially expressed between conditions of a GEO RNA-seq study

Up-regulated or higher (250):
ABCG4, ABHD15, ABHD3, ABHD6, ACHE, ACO1, ADCY3, ADCY9, ADGRL1, AEBP1, AGAP2, AGRN, ANKRD34A, ANXA11, ARHGAP26, ARHGAP36, ARID5A, ARID5B, ARPC1B, ATP11A, ATP1B2, ATXN1, BCAR3, BCORL1, BEND4,
C14orf180, C1QL4, C2CD4C, CACNA1G, CACNG7, CALCB, CASP7, CASZ1, CCDC169, CD248, CDK18, CDKN1A, CHRD, CLXN, CNKSR3, CNTFR, COL1A1, COL6A2, COL9A2, CORO2A, CORO6, CPT1A, CX3CL1, CYBRD1, DNAH10OS,
DOCK4, DRC1, EDNRB, EFHD1, EFNA1, ELK3, ELMOD1, EMILIN3, EPHA2, EPHB4, EXPH5, FAM114A1, FAM131B, FAM131C, FGFR3, FGFRL1, FHL1, FHOD1, FLNC, FNBP1, FOXO6, FURIN, GABRD, GABRQ, GALNT16,
GAREM2, GDF11, GFPT2, GLI1, GPC3, GPR153, GPR37, GPRC5C, GRIN2D, GRTP1, HAPLN3, HCN2, HEG1, HES7, HEXIM1, HLA-C, HLA-E, HOXD1, HPCAL4, HR, HSBP1L1, HTR6, IGFBP5, INAVA, INF2,
ITGA5, ITGA7, JAZF1, JCAD, JDP2, KCNJ4, KCNT1, KDELR3, KIAA0040, KIF21B, KIRREL2, KLHL14, KNDC1, KREMEN1, LARGE2, LAYN, LBH, LDAF1, LDLRAD4, LGI1, LINGO1, LPAR3, LPCAT4, LRFN1, LRP10,
MARCHF4, MCAM, MDFI, MED12L, MELTF, MIR1199, MMP17, MPZL1, MSRB3, NACC2, NDRG2, NECTIN2, NEDD4L, NHSL3, NID1, NID2, NINJ1, NOTCH1, NOTCH3, NXPH3, OSBPL5, PALD1, PAQR8, PARD6G, PCDH1,
PEAK1, PGAP6, PGF, PGGHG, PHF13, PHLDB2, PITPNM1, PLEKHH2, PLPP2, PLXND1, PMEL, PPARA, PPARGC1B, PPIC, PPP1R1B, PROSER2, PRRT2, PRRX2, PTPRJ, RAB11FIP5, RAB20, RAB29, RAB31, RAB3B, RAI2,
RARG, RASA3, RASGRP2, RASSF3, RELL2, RFLNB, RFX2, RHBDF2, RHBDL3, RHPN2, RP11-611L7.2, RP5-862P8.2, RTBDN, RTN4RL2, RUSC1, S1PR5, SALL4, SCN5A, SEL1L3, SEMA6B, SERTM1, SHFL, SHISA7, SIX4, SLC17A7,
SLC23A2, SLC25A30, SLC2A4, SLC30A3, SLC39A14, SLC43A1, SLC4A11, SLCO4C1, SLITRK5, SMIM3, SNPH, SOX13, SPRY1, SPSB1, ST3GAL5, ST6GAL1, STAC2, SUSD4, SYNE3, SYNGR3, SYT3, TBC1D4, TEAD3, TGFB1, THY1,
TLE2, TMCC2, TMCC3, TMEM63C, TNIK, TP53I11, TPST2, TRIP10, TSLP, TSPAN18, TSPAN2, TSPAN33, TTC7B, TUBA4A, UGT8, UNC5A, USP2, WLS, WWC1, WWC2, ZBTB42, ZBTB46, ZBTB7B, ZDHHC22, ZHX2

Down-regulated or lower (250):
ABCA12, ABCB7, AC004980.7, AC240274.1, ACTR5, ADAMTS16, ADGRB3, AF131216.1, ANAPC13, APEX1, ARHGAP19, ARHGAP9, ARMCX1, ARMCX5, ARRDC3, ARSD, ASH2L, ASPSCR1, ATG14, ATL1, AVEN, BEX1, BEX4, BRPF3, C1QL3,
C2orf76, CARD11, CASC3, CC2D2A, CCDC22, CD200, CDK3, CENPV, CHMP3, CNTRL, COIL, COPS4, COQ4, COQ7, COQ9, COX4I2, CTPS2, CTSO, CTU1, CYP7B1, CZIB, DDC, DELE1, DGCR5, DHODH,
DHRS11, DNALI1, DNASE1L1, DRC8, DTX3L, DXO, DYNC1I2, EEF1A1, EIF1AXP1, EIF2D, EML1, EPC1, EPC2, ERMAP, FAHD1, FAM120AOS, FAM216A, FAM32A, GALC, GATB, GEMIN8, GLE1, GPCPD1, GRM5, GSTZ1,
GTF2IRD2, GTF2IRD2B, GUSBP1, HEXA, HK2, HNRNPA1, HNRNPA1L2, HTR1E, IBA57, IDNK, IL20RA, ING5, ITFG2, IVD, KANSL2, KAT5, KDM3A, KHDRBS3, KLF11, KMT5B, KRABD4, LAMP5, LANCL2, LARP7, LAS1L,
LDHA, LINC00680, LMO1, LRRC46, LTB4R, LYPD1, LYRM4, MACROH2A2, MAP6, MLH1, MON1B, MPDU1, MRPL15, MRPL9, MRTO4, MSL1, MTARC1, MTERF4, MTND5P11, MXD1, MYC, MYD88, MYLK4, NAGPA, NAT10,
NBPF11, NBPF12, NCSTN, NDUFA6, NKAIN1, NME6, NOTCH4, NRDE2, NRL, NSDHL, NSF, NUBP1, ODC1, OGA, OGT, OPA3, P2RX6, PABIR3, PARP16, PATZ1, PBLD, PCCB, PCDHB10, PCDHB15, PCDHB9,
PDZD11, PEX19, PHACTR3, PHF14, PIK3R3, PITPNC1, PLIN2, PLPP5, PMF1, PMS2P2, PMS2P5, POLR3D, PPIL1, PPP1R11, PRPSAP2, PSMG4, PTRHD1, RAB11B, RABL2B, RBM3, RBM4, RBM4B, RBM5, RCBTB2, RGS4,
RGS7, RHOBTB1, RND3, RNF19B, RP11-111K18.1, RP11-1264N5.1, RP11-15K19.2, RP11-453E17.3, RPL12P38, RTN1, SETMAR, SFXN3, SLC35D3, SLC36A1, SLC6A11, SLC9B2, SMG9, SMYD2, SORD2P, SPAG7, SPDYE3, ST8SIA3, STEEP1, STX18, SUSD1,
TAF1, TAGLN3, TBCB, TCAIM, TEN1, TERF2IP, THG1L, TIMM10, TMEM17, TMEM18, TMEM254, TNFRSF19, TP53I3, TRIB1, TRIM68, TRMT1, TRMT11, TSC22D1, TTC19, TTC27, TUBA1A, UFC1, VPS35L, VPS52, VPS72,
VSTM2A, WARS2, ZBTB40, ZC3HC1, ZCCHC18, ZCCHC3, ZCWPW1, ZFAND2A, ZFP64, ZKSCAN8P1, ZMAT2, ZNF160, ZNF202, ZNF285, ZNF286A, ZNF304, ZNF33A, ZNF33B, ZNF407, ZNF433, ZNF532, ZNF595, ZNG1F, ZSCAN31, ZSCAN9
